ATAD2
Homo sapiens, Harmonizome dataset CM4AI KOLF21J CRISPRi Gene Perturbation Atlas

ATPase family, AAA domain containing 2. A large family of ATPases has been described, whose key feature is that they share a conserved region of about 220 amino acids that contains an ATP-binding site. The proteins that belong to this family either contain one or two AAA (ATPases Associated with diverse cellular Activities) domains. AAA family proteins often perform chaperone-like functions that assist in the assembly, operation, or disassembly of protein complexes. The protein encoded by this gene contains two AAA domains, as well as a bromodomain. [provided by RefSeq, Jul 2008] (NCBI Entrez Gene Database, 29028)

Set type: gene perturbation
Association: gene-gene perturbation associations by differential expression of gene A following perturbation of gene B
Measurement: gene expression by RNA-seq

Increased expression (220):
KLK14, SPRR1B, CCER2, SLCO2B1, CIITA, MYL10, OR2L2, OR52E5, KRT222, CDHR4, GCM2, URAD, PAGE4, BARX1, CRX, CLDN9, SLC6A1, ZNF471, B3GNT3, SLC5A9, GABRD, STRIT1, TMPRSS11F, GRIN1, OR1F1,
KDELR1, ADGRG4, PDIA2, SLC6A7, CHRND, NPAP1, FGD2, SERPINA10, CTRC, OR2B6, SLC25A47, LGI1, NPIPA8, LRRC61, TAS2R10, MYO1G, UBE2NL, SP9, OR2B11, OR52A5, TDRD9, PTGFR, SH2D7, OR2AG1, CCL5,
PAX3, SULT1A4, LRG1, SP7, GFI1, SPACA1, COL20A1, SLC6A18, UBE2L5, ASDURF, HTD2, ROPN1B, ALX4, BNC1, C20orf202, LOC124906892, MUCL3, H3-7, TMEM276-ZFTRAF1, TEX53, TBC1D3I, CPNE8-AS1, IRF2-DT, CIMAP1C, LOC124903372,
H4C12, ARMCX5-GPRASP2, MAGIX, MAP1LC3C, PCDHA8, GLYATL1B, OR2A5, ELAVL4, PVRIG, RAET1G, HNF4A, CBLN2, MSX2, UGT2B4, CLEC6A, BEST3, ASIC3, PBRM1, ALG10B, GLIPR1L2, RASAL3, LOC128125816, HLA-DQB2, HAMP, RNF112,
GP2, CXCR6, CXCR2, CTAGE4, CDHR5, BPIFB4, GNA15, MYF6, CARD6, ACKR2, TBC1D26, DNAJC22, PRSS55, PMP2, FBXO39, ZNF366, GOLGA6C, WFDC8, PGR, CYP2D6, SERPINB5, OTP, GAS2L2, LMX1A, OR52N4,
FOXS1, CTSW, NT5C1B, F2RL3, MAMLD1, CLEC18C, GRIN3A, CATIP, CRYBA1, SLC17A8, CDH17, POU3F2, GPRC5D, ERAP2, ITPKA, ASAH2, TRPM8, SOST, TMPRSS13, PRTN3, CLEC2A, STOML3, GREM1, PF4V1, RP1,
OR14A16, LRRC74B, NR4A3, PXT1, TDO2, ANGPTL5, CARNS1, AOC3, ANXA8, ARSI, OR6A2, HSP90AB1, P4HB, AGL, RSAD1, TTLL1, NDUFB8, MROH9, FMNL1, PILRB, CALR3, ZNF431, GAA, SERPINE2, DHX36,
ITIH6, INSL6, GDA, DND1, RRH, SNPH, SUN3, CD86, LOC114841035, ARFIP2, BEST4, KCTD4, CFAP210, CSRNP2, HAUS1, ECT2, ZNF235, KIN, H3C12, HSD17B14, SLC20A2, MRPS6, FEN1, SLC43A1, B4GALT6,
CSF2RA, GABPB1, BLOC1S4, SLC35D4, GPX1, RLIM, CTNNBL1, CCDC69, PAK1IP1, CYP46A1, SMIM12, MPV17L2, TBC1D8, PHF19, GRIA4, PDCD4, PNMA2, POGLUT2, TSBP1, RHBDD2

Decreased expression (115):
KCTD21 NCCRP1 TMEM272 SFN OSCP1 MYOC WDFY2 C8orf48 PGLYRP1 PLB1 ABO ACSM1 CYP4Z1 IZUMO1 DBH PTGER2 KCNIP3 ECEL1 UPB1 LGALS9 AIPL1 ALOX15 CHRNB3 ENPP6 MAGEB17
NYX CHRNA6 TEX29 EGR2 HTR1E SMIM17 SAPCD1 CLEC4C HCRT HKDC1 HLA-DMB FBXO48 MR1 ZCCHC2 GPI LZTFL1 LDOC1 CYP7B1 SLX9 TSEN15 ARHGEF35 H2BC13 MDFIC SLC34A2 LINC02983
CCDC110 TMEM51 ZIC1 EID2 XRN1 NECAB1 NSD1 SH3BGR NBPF10 DGAT2 ZNF791 RNF130 BTAF1 HPGD WBP2NL BATF2 PTAFR CDH26 STOML1 CA11 ALG6 NDST2 IL2RB PFDN2 ZNF773
STEAP3 ENTPD6 MYLIP SLC4A8 AAAS IRS1 ATAD2 KCNAB1 MAP2K2 PWP2 SNX29 RBP2 UCK1 PPCDC ZNF385B CEP135 TSNARE1 SEC61A1 POLA2 TRIM25 H2AX DARS1 PTPN2 DTNB NHP2
ETS1 KLHL31 PRICKLE2 CCDC86 DNAJB1 POLL LPIN2 GALNT6 RPP25 CABLES1 SCLT1 INCENP CCDC184 CCDC63 UNC13A
